Organism: Homo sapiens
Source: Harmonizome dataset Tahoe Therapeutics Tahoe 100M Perturbation Atlas
Set type: drug perturbation
Association: gene-drug perturbation associations by differential expression of gene following drug perturbation
Measurement: gene expression by RNA-seq

Increased expression (100):
HSP90AB1, EEF2, BIRC3, RPS12, HSP90AA1, LOC112694756, SRRM2, DDX5, RPS3, RTN4, HNRNPH1, ATP11A, YBX1, RPL3, TPI1, AP2M1, TPM3, HIVEP2, RACK1, EIF4H, KTN1, TMBIM6, PCBP2, TEAD1, AREG,
PRRC2A, BRD2, PRRC2C, ITGB1, POTEF, UAP1, NDUFV2, RPL36, HNRNPA1, RPL37A, SDHA, HSPA8, SF3B1, HNRNPA2B1, CRISPLD1, RPL13A, EZR, CLDND1, AKAP9, GABARAPL1, CRIM1, ARRDC3, HUWE1, PLK2, LUC7L3,
SET, PFN1, EEF1G, RPS19, EIF4G1, FTL, NFE2L1, PCM1, MSH6, RPS17, CPOX, NCKAP1, UBA6, PPP1R15A, PER1, ETNK1, MPG, EDN1, ATP11B, CCNL1, SLC2A3, NACA, CSNK1G3, EGLN1, RPL23,
PPP1R12B, CALM1, COX4I1, PHLDA1, CEP250, MYH9, FXR1, PNN, RB1CC1, PDK4, MRPL51, CCT7, SRSF11, NFKB2, RPL21, SRRM1, PHC3, AFDN, ARHGAP12, SSRP1, REL, B2M, DIAPH1, TCP1, DTNA

Decreased expression (100):
GAPDH NLGN1 SEMA3A SCD VIM HSP90B1 ALDH1A1 SMURF2 MMP12 EHBP1 PTMA TPT1 CUBN IFIH1 ROBO2 MYL12B LRRTM4 KPNB1 HSPA5 ZNF804A TAS2R14 USP34 RASAL2 ERC1 JMJD1C
HMGA2 RAB7A CANX SEMA3C TMEM123 TMEM41B SRGAP1 PITPNC1 MTAP EIF4G3 TUBA1B DPYD PTGES3 MKI67 YAP1 ANKRD12 FUS DLC1 NHSL1 S100A10 PDE4D DIP2B VMP1 CALM2 KCNQ5
VTI1A CUX1 RPS24 STARD4 RAB10 TRMT112 GCG RPS23 ITGBL1 NAP1L1 CCND1 CLDN1 GNB1 ASPH ADIPOR2 LRPPRC HSPB1 TBL1XR1 BABAM2 NAV3 RPL36A CMSS1 AGAP1 RPS15 NPM1
NF1 RABGAP1L TENM3 H1-0 L3MBTL4 SMC4 LARP1 SPATS2 ANKRD28 NUCKS1 MAP1B ARL6IP1 KHDRBS1 ASAP1 TPM4 CHCHD2 GNAS ACTG1 MAP4 ANXA1 TFPI MACF1 UBE2E2 BPTF S100A6

Gene set: NVP-BHG712_A-427
NVP-BHG712 perturbation in A-427 cell line (Tahoe Therapeutics)
